Set: PCDH12 OE human GSE32540 sample 875
Species: Homo sapiens
Database: Enrichr library Gene Perturbations from GEO
Study: GSE32540
Set type: genes differentially expressed after knockdown, knockout, mutation or overexpression of the named gene
Resource: http://www.ncbi.nlm.nih.gov/geo/

Up-regulated or higher (338):
IFI27, LOC100131541, KLHL22, MELK, WDHD1, TMT1A, CNN3, LOC100507455, CDC14B, PHC1, STC2, AJUBA, NPTN-IT1, MSX2, OPN3, LOC100506090, KRT17, SNAP29, FAM169A, MAML2, MAD1L1, ZFAND6, F3, PRSS23, GABPB1-AS1,
IQGAP1, TSPYL4, SNX7, H2AC11, CREB3, RNF38, SCARNA15, MT-ND6, MTARC1, RASSF2, LOC285835, SEMA3C, TAP1, UBAP2, RASGRP1, HEG1, FANCG, KTN1, ZBTB44, IFITM3, H2BC21, HOXC6, PCDH7, ERH, THAP7,
BTN3A2, BCL11A, GOLGA6L5P, SPOCK1, PARP2, C14orf119, LOC100506902, WLS, PSMB7, PHF14, SRP54, LOC727820, LOC100506979, LOXL4, CHSY1, SIGLEC6, PPP4R2, IFI44, H2AC6, ID1, NDUFAF1, INSIG1, STXBP6, SCG5, RBM23,
OAS1, BLM, RPUSD2, CARD6, STARD4, ID4, SBK1, CHD8, KYAT3, H1-2, RUSC1-AS1, EDNRB, MALAT1, ANKRD1, MEIS2, LRFN4, NCR3LG1, LOC100134445, YLPM1, H2BC4, UBE2R2, FAM106A, EMC3-AS1, MRPL52, CDH1,
PDGFC, FANCI, CYP1B1, GDA, PIAS1, GBP1, AQP3, KIF7, LOC100272216, SLC25A1, CXCL8, TRIM52, AK4, CARD16, POLE2, LOC729970, CPVL, DPF3, H2AC19, PCNX1, MIR181A2HG, THBS1, HSPA4L, ILF3-DT, STOML2,
LOC100506589, IVNS1ABP, RSPH10B2, PLXNA2, PCLAF, SNTB1, NBPF20, HSPA1A, IFI44L, STK31, IFIT3, RPAP1, ZNF410, ENC1, PSORS1C2, MSX1, PCDHA1, SLC18B1, SAV1, ALDOC, TRIM22, NPC2, TMEM170B, TNFSF4, CGRRF1,
APTX, CCDC32, USP18, WDR76, SPHK1, CHST12, PRR15, RUBCNL, LINC00597, LOC729810, CLGN, PSAT1, ANKRD36B, LINC00648, LRRC75A, MSANTD2, CCN2, ZNF609, DNAJA4, HNMT, UTRN, ZNF114, EMC9, MFAP1, EFNA1,
LIMCH1, IFI6, LOC100129406, FCGRT, PCSK9, RGP1, DCAF12, COCH, MSMO1, GOLGA8B, ZNF321P, LOC286272, SATB1, PPP1R10, ASGR1, CRTC3, RORA, ZFP37, AKAP5, DNAJA1, ZNF367, HECTD1, DHCR24, SP8, PMS2CL,
ID2, ARHGEF39, MIS18BP1, BST2, STAT1, PRMT5, PDGFA, ID2B, HAUS7, DIPK1A, NUSAP1, ATG14, MED15, LOC100288693, IFITM1, DUXAP10, BMP4, PPARG, SLCO1A2, FMN2, BRAT1, BBS4, NFKBIA, GCH1, IRF9,
CIBAR1, DNAAF2, PAXIP1-DT, CTAGE1, IDI2-AS1, PLEKHH1, PLAC8, INAFM2, SNRPA1, KANK4, ZBTB34, ZBTB1, MX2, LIN52, APOE, HOXC10, HACD3, EVA1A, PTGS2, ERP27, IFIT1, MXRA7, OAS2, UBE2L6, ZNF12,
H2BC6, GPR161, CTNNAL1, CNIH1, USP8, MGC12488, TRA2A, PPME1, FAM50B, MINAR1, HSPA2, TMEM158, LTBP2, EPM2AIP1, BTN3A3, GNE, NTS, RIGI, EIF2S1, SUPT16H, ROBO1, FAM161B, ZNF850, HINT2, LOC114224,
TSPAN2, IFIT5, FERMT2, KIF28P, SLC16A10, CYP24A1, SPP1, TMEM98, AHSA1, TRERF1, NTNG1, ACYP1, DLGAP5, IFITM2, ZWILCH, PODXL, C14ORF181, UBAP1, NUMB, CADM1, GPC4, NUAK1, TOPORS, SLC36A4, GPNMB,
SLC7A7, UGCG, RFLNB, IRS1, VCP, RFX7, RBM25, STRN3, RERG, TGFB1I1, SPTLC2, GYG2, GSTM3, AASS, XAF1, UBE2Q2, FEN1, GPR137C, HAUS2, BDNF, TGFBR3, KNL1, SYNJ2BP, ITIH5, FADS1,
L3MBTL3, KCNH8, NR2F1, TLCD4, SUN3, LOC145474, ZNF74, NRARP, HCP5, PGGHG, GLMP, SCAPER, GABPB1-IT1

Down-regulated or lower (262):
RHOBTB1, APCDD1L-DT, LOC100506995, TBC1D8B, INHBA, RABL3, TSLIG3C, PDCD10, HLA-DRB1, ATP11C, LOC100510356, HMGN2P46, IL32, STEAP1, GYG1, CCNYL1, PSG2, SGK1, LRP12, CSTA, PXDNL, RNASE7, ECM2, CDC42EP1, PBK,
FXYD5, PDE2A, DLEU2, NIPSNAP3A, SESTD1, SEC61A1, SCEL, HPGD, GAD1, GPT2, GPR160, SH2D4A, EXOSC5, ARHGEF3, P2RY2, GSR, PDCL3P4, NANOS1, C3, CRYZ, GSTM4, PYGL, MAP4K4, HLA-DRB5, COL4A5,
CFAP44, FDXR, SELENOT, GNA15, SGCE, IL18R1, ASAP2, EPB41L4A, TUBA1A, APOBEC3B, ALMS1-IT1, LAMB3, CFLAR, ZNF618, KRT13, MGLL, UPK1B, KIF13B, PRKCH, ENTPD4, TUBA4A, EPHX2, TPD52, LOC100505946, TSPO,
TUSC3, LYPD3, EPN3, PTPRM, ITPRID2, SEC11C, CTSB, OSBPL6, SIAH2, CLU, MCTP2, SERPINB2, STYK1, LINC01133, ITGA6, NCF2, LOC100507039, TMTC2, CST7, MFSD1, RPL23AP82, KLK6, SPRR3, ZBED2, MAOA,
GRHL3, CAPG, DUSP4, RALB, SLC22A4, VPS37A, COXFA4L3, PIP5K1B, PSG9, TBCB, KRT23, PDAP1, B3GNT3, CD99, SEC22A, NAT1, TSPAN1, KLK5, PCBD1, TMCC3, GOLT1A, ABAT, LIPG, PPP2R3A, WWC3,
DPYSL2, RNF128, CCDC25, ASL, GTF2H2, TIMP2, S100A14, GRHL1, CD47, MAN2A1, SERPINI1, ANO1, SGMS1, MICAL2, PLAG1, SLC39A11, LOC100506676, PHF2P1, KRT6A, SLC16A4, MAK16, PSTPIP2, IL1R2, TRMT10A, VSIG10L,
NCF4, CLDN1, FBXO25, NT5DC4, RNF170, LOC154761, MXD1, REEP4, DNAJC19, TRIM16, CYFIP2, ZNF185, ATP2C1, ANXA8, PYCARD, TRIQK, MBNL3, FAIM, NIT2, LOC389831, LIF, TMEM65, MROH6, MVP, SGPP2,
SMIM19, DCTN6, SH3BGRL3, TMEM185B, MIEN1, BNIP3L, JUP, PAFAH2, ATP6V1B2, TTC29, VCF1, SH3RF2, BACC1, TNFRSF10B, OR7E14P, TMEM185AP1, LYPD6B, BEAN1, PROM2, GPR37, VTCN1, GPR87, LOC100131262, PLAUR, CRNDE,
CRCT1, CMSS1, NAA50, UBXN8, ANXA6, PFN2, LEMD1, HSPBAP1, ERI1, TBC1D23, PLEKHG1, LAMC2, SLC39A4, SQOR, KLK10, MICOS13, NET1, ATOX1, ADI1, CST1, LOC339260, LCN2, PCDHB14, FIGNL1, TIMMDC1,
FABP5, MBOAT1, SLPI, GTF2E2, UCHL3, LOC100507448, NAGK, PSG5, EIF4EBP1, BBOX1-AS1, GGH, SRI, CHCHD7, EPB41L4A-AS1, PGCKA1, FOXQ1, KRT81, IFTAP, MUC16, KCTD9, CLIP4, JCAD, S100A9, FGD6, SCARA3,
ATP5MC2P1, ENTREP2, VWA5A, PSG6, PRAG1, BIK, CNOT7, SMIM5, TPT1P8, CTSD, ASAH1, SLC25A43
